Organism: Homo sapiens
Source: Enrichr library RummaGEO DrugPerturbations 2025 (part 2 of 2)
Set type: genes differentially expressed after treatment with a drug or compound
Resource: https://rummageo.com/

Down-regulated or lower, continued:
ADAMTS1, ADAMTS5, ADAR, ADCY1, ADCY8, ADD1, ADGRG1, ADGRG6, ADH5, ADI1, ADIPOR1, ADRA2C, AFF1, AFF3, AGPAT1, AHCYL1, AHNAK, AHNAK2, AHSA1, AK1, AK3, AK4, AKAP11, AKIRIN1, AKR1B10,
AKT1, ALAS1, ALDOC, ALG11, ALG8, ALX1, AMZ2, ANAPC15, ANAPC5, ANGPTL2, ANKFY1, ANKRD44, ANKRD9, ANXA5, ANXA6, AP1G1, AP1M1, AP1S2, AP2A1, AP2S1, AP5B1, AP5M1, APAF1, APBA2, APBB1,
APBB2, APH1B, APLP2, APOBEC3C, APOLD1, ARAP1, ARF1, ARFGEF3, ARHGAP19, ARHGAP21, ARHGAP4, ARHGDIA, ARHGEF17, ARHGEF5, ARL13B, ARL2BP, ARL6IP1, ARL6IP5, ARL8A, ARLN, ARMCX1, ARMCX3, ARMCX5, ARPC1A, ARPC1B,
ARPC2, ARPC3, ARPC5L, ARPIN-AP3S2, ARRB1, ARSG, ASAH1, ASF1B, ATAD2, ATG3, ATMIN, ATOX1, ATP10B, ATP1A4, ATP1B3, ATP2A2, ATP5F1A, ATP5F1B, ATP5F1C, ATP5IF1, ATP5MC3, ATP5MJ, ATP5PB, ATP5PD, ATP6AP1,
ATP6AP2, ATP6V0C, ATP6V0D1, ATP6V0D2, ATP6V0E1, ATP6V1A, ATP6V1B2, ATP6V1C1, ATP6V1D, ATP6V1E1, ATP6V1F, ATP6V1G1, ATP7A, AURKA, AURKB, AUTS2, AVPI1, B2M, B3GAT1, B3GLCT, B4GALT5, B4GALT6, BACE2, BAHCC1, BAIAP2,
BAMBI, BANF1, BAX, BBS5, BCAS3, BCHE, BCL2, BCL2A1, BCL7A, BDH2, BEST1, BFAR, BHLHE40, BICC1, BIRC5, BLVRA, BMP2K, BNC2, BNIP2, BNIP3, BNIP3L, BOLA3, BORCS8, BRI3BP, BRK1,
BRSK1, BSG, BTBD10, BTG3, BUB1, BUB3, C10orf90, C11orf58, C17orf58, C19orf12, C19orf53, C1D, C1orf198, C1orf216, C4orf46, CA8, CABLES1, CABLES2, CACNA1E, CADM1, CADM4, CALM1, CALM3, CALR, CALU,
CAMK4, CANT1, CAP1, CAPN1, CAPN3, CAPZA1, CAPZB, CARHSP1, CAVIN4, CBFB, CBX4, CBX8, CCDC171, CCDC47, CCL28, CCN3, CCNA2, CCNB2, CCND1, CCND3, CCNE1, CCNG2, CD47, CD63, CD68,
CD82, CD99, CD99L2, CDC123, CDC25A, CDC37, CDC6, CDCA4, CDCA5, CDK1, CDK11A, CDK17, CDK2, CDK4, CDKN1C, CDKN2C, CDKN2D, CDKN3, CDPF1, CDS2, CELF2, CENPF, CENPK, CEP128, CEP131,
CEP15, CEP170, CEP55, CEP97, CES1, CFAP20, CFAP251, CGGBP1, CHAMP1, CHL1, CHML, CHMP1A, CHMP1B, CHMP4B, CHMP6, CHPT1, CHST6, CHUK, CHURC1-FNTB, CIAPIN1, CIB2, CINP, CIP2A, CIPC, CISD2,
CKAP2, CLCN3, CLCN5, CLNS1A, CLPB, CLPTM1, CLSPN, CLTB, CMC2, CNEP1R1, CNOT9, CNTN1, COA3, COA4, COBL, COBLL1, COL19A1, COL27A1, COL4A1, COL5A3, COMMD3-BMI1, COMMD4, COPE, COPG1, COPRS,
COPS8, COQ10B, CORO1C, CORO7-PAM16, COX20, COX4I1, COX6A1, COX6B1, COX7A2, COX8A, CPEB2, CPPED1, CPQ, CPT1A, CRACD, CRADD, CREG1, CREM, CRIP2, CRISPLD1, CRK, CRTAP, CRY1, CSGALNACT2, CSRP1,
CSTB, CTNNA1, CTNNB1, CTNND2, CTR9, CTSD, CTSH, CTSK, CTSL, CTSZ, CTTN, CUL4A, CXADR, CXCL1, CXCL8, CXXC1, CYB561A3, CYB5B, CYBA, CYFIP2, CYP27A1, CYRIB, CYSTM1, CYTH1, DAAM2,
DAB2, DAB2IP, DAPK1, DBI, DBNDD2, DCAF16, DCAF5, DCAF7, DCK, DCLRE1B, DCPH1, DCT, DCTPP1, DDA1, DDAH1, DDOST, DDX24, DDX5, DEGS1, DEPDC1, DEPDC1B, DEPDC7, DERL2, DEXI, DHFR,
DHRS7, DIP2C, DIPK1A, DIPK1B, DKK1, DNAJA2, DNAJA4, DNAJB1, DNAJC10, DNAJC5, DNAJC9, DNASE2, DNER, DNMT1, DOK4, DONSON, DPF1, DPM3, DRAP1, DSG2, DTNA, DTYMK, DUSP3, DUSP4, DUSP6,
DUSP9, DUT, DYNC1LI2, DYNLL1, DYRK3, DZIP3, E2F2, E2F8, ECM1, EDF1, EDNRB, EEIG1, EEIG2, EEPD1, EFCAB14, EFR3B, EGFL7, EGFL8, EGLN1, EGLN2, EGR1, EHD4, EID1, EID2, EIF3G,
EIF4A1, EIF4A3, EIF4EBP2, EIF4G2, EIF5A2, ELOA, ELOF1, ELOVL7, EMB, EMC1, EMC6, EML4, EMP1, EMP2, EMP3, EMSY, EN1, EN2, ENO2, ENPP1, ENPP4, ENTHD1, EPAS1, EPB41L3, EPHA4,
EPM2AIP1, ERG28, ERO1A, ERP29, ERP44, ERVK3-1, ETV1, ETV3, EVI2A, EXOC5, EXOC7, EXOSC6, EXOSC9, EXTL2, F8A1, FAABTP, FAAP100, FADD, FAM111A, FAM111B, FAM162A, FAM168A, FAM177A1, FAM178B, FAM217B,
FAM241B, FAM53B, FANCI, FARP1, FARP2, FAXC, FBXL12, FBXL7, FBXO32, FBXO33, FCHSD2, FCMR, FCRLA, FDFT1, FEN1, FERMT2, FGFBP3, FGFR1, FHL2, FIG4, FIGN, FKBP3, FLRT2, FMN1, FMN2,
FMNL2, FMNL3, FN3K, FNDC3A, FNIP2, FOS, FRMD4B, FRMD6, FRRS1, FSTL1, FTH1, FTL, FTO, FUCA2, FXYD5, FYCO1, FYN, FZD7, FZD9, G3BP1, GAB2, GABARAP, GABRA5, GABRB3, GADD45GIP1,
GALNT1, GALNT12, GALNT2, GALNT3, GAS1, GAS2L1, GAS2L3, GASK1B, GCH1, GCNT2, GDF15, GDI2, GDPD5, GEMIN4, GFM1, GFPT1, GGA2, GGH, GINS2, GIPC1, GJB1, GJD3, GK, GLMP, GLOD4,
GLTP, GLUL, GM2A, GNA11, GNA13, GNB1, GNB1L, GNG10, GNG11, GNG12, GNG5, GNPDA1, GNPTAB, GOLGA4, GOLGA7B, GOLIM4, GORASP2, GOT2, GPAT4, GPD2, GPM6B, GPNMB, GPR107, GPR137B, GPR161,
GPR180, GPR85, GPRC5B, GPRIN1, GPS1, GPX1, GPX8, GRB2, GREB1, GRID2, GRK3, GRN, GRSF1, GSDME, GSN, GSTO1, GSTP1, GTF3C6, GXYLT1, GYPC, H2AC25, H2AJ, H2AZ1, H3-3B, HACL2,
HADHB, HAPLN3, HAPSTR1, HAT1, HDLBP, HES6, HEXB, HEXIM1, HIF1A, HIGD1A, HIRIP3, HIVEP2, HLA-A, HMCN1, HMGB1, HMGB3, HMGN3, HMOX1, HMOX2, HNMT, HNRNPA3, HNRNPF, HNRNPH2, HNRNPU, HNRNPUL1,
HOOK2, HOXA10, HS1BP3, HSBP1, HSBP1L1, HSD17B10, HSD3B7, HSP90AA1, HSP90B1, HSPA1A, HSPA2, HSPA8, HSPB8, HSPH1, HTATSF1, HTRA1, ICAM1, ICMT, ID2, IDH1, IDH3A, IDI1, IFI16, IFI27L2, IFI6,
IFT25, IFT70A, IFT81, IGF2R, IGFBP3, IGSF3, IGSF8, IL16, IL1RAP, IL6R, ILK, INCENP, INPP4B, INPPL1, INSIG2, IRF5, IRF9, IRS1, IRX2, IRX3, IRX5, ISG20, IST1, ITGA7, ITGB1,
ITGB1BP1, ITM2A, ITM2B, ITM2C, ITPKB, ITPRID2, ITPRIP, ITSN2, JMJD6, JPT1, KANK2, KAT2B, KATNAL1, KAZN, KCNAB2, KCNH1, KCNH8, KCP, KCTD10, KCTD12, KCTD15, KCTD7, KDELR1, KHSRP, KIAA0930,
KIAA1549L, KIF11, KIF1C, KIF22, KIF3C, KIF5B, KIFBP, KIFC3, KIT, KITLG, KLF6, KLHL36, KNSTRN, KPNA2, KPNA6, KRT10, LACC1, LACTB, LAMA1, LAMA4, LAMA5, LAMC1, LAMP1, LAMTOR1, LANCL1,
LAPTM4A, LARGE1, LATS2, LDHA, LGALS3, LGALS3BP, LHFPL6, LIG4, LIMA1, LINGO1, LITAF, LLGL2, LMNB1, LMNB2, LMTK1, LNPK, LOC112694756, LONP2, LONRF3, LPIN3, LPXN, LRIF1, LRIG1, LRP12, LRPAP1,
LRRC47, LRRC58, LRRC59, LRRFIP1, LRRK2, LUM, LY6E, LYPD1, LYRM2, LYRM7, LYSET, LYST, LZTS1, MAD2L1BP, MAGED1, MAP1LC3B, MAP2K2, MAP2K6, MAP3K11, MAP3K3, MAPK1IP1L, MAPK4, MAPKAPK3, MAPRE2, MARCKS,
MAT2A, MATN2, MBOAT2, MCM10, MCM3, MCM6, MCOLN3, MCRIP1, MCTP1, MCUB, MDGA2, MDH1, MECOM, MERTK, MEST, METTL23, METTL9, MEX3C, MFN2, MFSD1, MFSD12, MFSD6, MGAT4A, MGAT5B, MGLL,
MGST3, MICAL1, MICB, MICOS10, MICOS10-NBL1, MICU2, MIMS2, MINDY2, MITF, MKI67, MLANA, MLEC, MLPH, MLXIPL, MMD, MMP14, MMP15, MMP2, MMP24OS, MMP8, MOAP1, MOB1A, MOB1B, MOB4, MOGAT1,
MON1B, MPC2, MPG, MPZL1, MRAS, MREG, MRPL20, MRPL35, MRPL41, MRPL57, MRPL58, MRPS30, MRPS7, MSANTD3, MSANTD3-TMEFF1, MT2A, MTFR1L, MTMR6, MUL1, MVP, MXI1, MYD88, MYDGF, MYEF2, MYH10,
MYL12A, MYL12B, MYO10, MYO1B, MYO1D, MYO5A, MYO6, MYO9B, NAB2, NACC2, NAGK, NAP1L4, NAP1L5, NAPSA, NARS1, NARS2, NASP, NAT8, NAV2, NAV3, NCALD, NCAPG, NCEH1, NCOA1, NCS1,
NDFIP1, NDN, NDUFA10, NDUFA13, NDUFA8, NDUFAF8, NDUFB8, NDUFC2, NDUFS5, NEDD1, NEDD4L, NETO2, NEU3, NFATC1, NFATC2IP, NFKBIZ, NHERF1, NHLRC3, NHSL1, NHSL3, NIBAN1, NIN, NLGN4Y, NOL11, NPC1,
NPC2, NPLOC4, NPPC, NPTX2, NR4A3, NRIP3, NSMCE3, NTAN1, NUDT19, NUDT4, NUF2, NUMA1, NUMB, NUP210, NUP58, NUP62, NUP93, NXN, NXPH4, OAS3, OAT, OBI1, OCA2, OGFRL1, OLFM1,
OLFML2A, ORC6, OSBPL8, OSGIN2, OSMR, OSTF1, OSTM1, OTUD3, OVCA2, OXA1L, OXLD1, P4HA2, P4HB, PABIR2, PAF1, PAFAH1B1, PAG1, PAICS, PALM2AKAP2, PAQR4, PARD6G, PARK7, PARP1, PBDC1, PBK,
PCBD1, PCDH17, PCDHB16, PCDHGA11, PCDHGA12, PCDHGC3, PCLAF, PCLO, PCMT1, PCNA, PCSK9, PDCD5, PDCD6, PDE10A, PDE12, PDE4B, PDIA3, PDIA6, PDK2, PDK4, PDXDC1, PDZD2, PDZRN3, PEBP1, PEPD,
PEX11B, PFKFB2, PFKFB4, PFKP, PFN1, PGAM4, PGAP4, PGK1, PGM1, PGRMC1, PGRMC2, PHACTR1, PHB1, PHF7, PHLDA1, PI15, PIGK, PIGM, PIK3CB, PIK3R3, PIMREG, PIP4K2A, PIP4P2, PITPNA, PITPNC1,
PITPNM3, PKM, PKMYT1, PKN1, PKN3, PLAAT3, PLAUR, PLBD2, PLCB1, PLCG2, PLEKHA1, PLEKHA2, PLEKHA4, PLEKHA5, PLEKHB2, PLEKHF2, PLEKHG2, PLEKHG3, PLEKHM2, PLEKHO1, PLEKHO2, PLK2, PLSCR1, PLXNA1, PLXNC1,
PM20D1, PMPCA, PNKD, PNLDC1, PNLIPRP3, PNRC2, POLD3, POLR1A, POLR2L, POMGNT1, POMP, PON2, POTEF, POU3F2, PPARGC1A, PPFIA1, PPIP5K2, PPM1H, PPP1R26, PPP1R3B, PPP1R3C, PPP1R3D, PPP1R7, PPP1R9B, PPP4C,
PPP4R1, PPP6C, PPP6R3, PRADC1, PRAME, PRC1, PRDM2, PRDX3, PRG2, PRKAR1A, PRKCA, PRKCZ, PRKD3, PRPF8, PRPSAP1, PRR11, PRRG4, PRXL2A, PRXL2B, PSEN2, PSMA7, PSMB5, PSMB6, PSMB7, PSMC1,
PSMC4, PSMC5, PSMD10, PSMD12, PSME3, PSRC1, PTBP3, PTMA, PTPMT1, PTPN1, PTPN11, PTPN3, PTPRM, PTPRS, PTTG1, PTTG1IP, PUDP, PWP1, PYGL, QPCT, QSOX1, RAB11A, RAB13, RAB14, RAB18,
RAB1A, RAB1B, RAB20, RAB22A, RAB27A, RAB32, RAB33A, RAB33B, RAB38, RAB3A, RAB43, RAB5B, RAB5C, RAB6A, RAB6B, RAB7A, RAB8A, RABAC1, RAD23B, RAD54L, RALB, RAN, RAP2A, RAP2B, RAPGEF1,
RASD2, RASEF, RASSF3, RAVER1, RB1, RBBP7, RBL2, RBM38, RBM42, RBMS1, RBPMS, RCC2, RCHY1, RDH13, RELT, RENBP, RER1, RETREG1, REV3L, RFC3, RFLNB, RGMB, RGPD2, RGS12, RHOBTB3,
RHOJ, RIOX1, RIPK4, RMI2, RNASE1, RNASE12, RNASEH2A, RNASEK, RNASET2, RNF103-CHMP3, RNF11, RNF144A, RNF144B, RNF145, RNF169, RNF182, RNF19A, RNF4, RNF6, RNPEPL1, ROCK1, RPL11, RPL35, RPL9, RPS15,
RPS26, RPS3, RPS6KA2, RPS6KA5, RRAGC, RRAGD, RRM2, RTF2, RTL8A, RTL8C, RTN4, RTN4R, RXRG, S100A11, S100B, SACK1D, SACM1L, SALL1, SAMD4A, SAP18, SAP30BP, SAR1A, SATB1, SC5D, SCARB2,
SCCPDH, SCD5, SCGB1D1, SCML1, SCPEP1, SCYL2, SDC3, SDCBP, SDF2L1, SDHA, SDHAF1, SDHB, SEC11C, SECISBP2L, SELENON, SEMA4C, SEMA5A, SEMA6A, SEMA6D, SEPHS2, SEPTIN11, SEPTIN2, SEPTIN7, SEPTIN9, SERINC1,
SERINC5, SERPINB2, SERPINB8, SESTD1, SET, SETDB2, SFT2D2, SFTPA2, SGK1, SGK3, SGO1, SGO2, SGSH, SH2B3, SH3BGRL, SH3BP5, SH3PXD2B, SH3TC1, SHANK3, SHC1, SHCBP1, SHFL, SHOC2, SHROOM2, SHTN1,
SIRPA, SIRT2, SIVA1, SKA1, SKA2, SKAP2, SLAIN2, SLAMF9, SLC12A2, SLC16A10, SLC16A6, SLC18B1, SLC19A2, SLC1A4, SLC24A5, SLC25A11, SLC25A16, SLC25A25, SLC25A29, SLC25A3, SLC25A30, SLC25A4, SLC25A5, SLC27A3, SLC2A3,
SLC31A1, SLC35F6, SLC38A10, SLC39A6, SLC39A8, SLC43A3, SLC46A3, SLC49A3, SLC67A1, SLC6A17, SLC6A8, SLC71A2, SLC7A4, SLF2, SMAP2, SMARCD2, SMCR8, SMIM10, SMIM12, SMPD1, SNAI2, SNAP23, SNCA, SND1, SNN,
SNRK, SNRNP25, SNRPD2, SNX10, SNX12, SNX2, SNX24, SNX3, SNX30, SOAT1, SOAT2, SOCS3, SOCS4, SOD2, SORBS1, SORT1, SOX6, SPAG7, SPARC, SPART, SPC24, SPC25, SPCS2, SPECC1, SPG21,
SPHK1, SPIN4, SPIRE1, SPNS1, SPPL2A, SPPL3, SPRING1, SPRY4, SPTAN1, SRD5A3, SRP14, SRP68, SRSF9, SS18, SSBP4, SSU72, ST3GAL5, ST6GALNAC2, STAM, STARD10, STARD7, STAT3, STAT5A, STK17B, STK39,
STMN1, STOM, STOX2, STRADA, STRADB, STRIP2, STX17, STX3, STX7, STXBP1, STXBP2, SUMO2, SUPT5H, SUSD6, SVIP, SYCP2, SYDE1, SYNC, SYNGR2, SYNJ2BP, SYTL4, TAC4, TACC1, TACC3, TACO1,
TAF10, TAF13, TAF7, TAFA5, TAMALIN, TANC1, TAOK3, TAX1BP1, TAX1BP3, TBC1D1, TBC1D14, TBC1D16, TBC1D2, TBC1D7, TBC1D9, TBCD, TBX2, TCEAL4, TCEAL6, TCEAL8, TCEAL9, TCF19, TCF7L1, TCIRG1, TCN1,
TDRD3, TEAD1, TEKTIP1, TENT5A, TEX2, TEX30, TFAP2A, TFDP1, TFPT, TFRC, TGFBR2, TGFBR3, TGFBRAP1, THAP12, THBS2, TIMM22, TIMM50, TIMP2, TIPIN, TK1, TLE5, TLNRD1, TM4SF1, TM9SF2, TMA7,
TMC6, TMED10, TMED7, TMEM138, TMEM168, TMEM181, TMEM185B, TMEM219, TMEM229B, TMEM45A, TMEM51, TMEM59, TMEM64, TMEM98, TMEM9B, TMPO, TMX1, TNFRSF14, TNFRSF19, TNS1, TOLLIP, TOMM40, TOP2A, TOR1AIP1, TOR4A,
TOX4, TP53I11, TP53INP2, TPBGL, TPD52, TPGS2, TPM3, TPM4, TPPP, TPRG1L, TRADD, TRAF3, TRAF3IP2, TRAK2, TRIB2, TRIM62, TRIM63, TRIP12, TRIP13, TRIR, TRPM1, TSEN54, TSHZ3, TSPAN14, TSPAN3,
TSPAN9, TSPYL4, TSR3, TTYH2, TTYH3, TUBA1B, TUBB, TUBB2A, TUBB3, TUBB4A, TUBB4B, TUBB6, TUFM, TWSG1, TXLNA, TXNDC12, TXNL4A, TYK2, TYMS, TYR, U2AF2, UBA52, UBALD2, UBAP1L, UBB,
UBE2D3, UBE2J1, UBE2N, UBE2V1, UBL3, UBL5, UBQLN2, UBR7, UBXN11, UCN2, UGCG, UGT2B7, UGT8, UHRF1, UNC13D, UQCRC2, UQCRFS1, USB1, USF2, USP32, USP35, USP53, USP54, USP6NL, UVRAG,
VAC14, VAMP3, VAPA, VAT1, VCF1, VDAC1, VDAC3, VDR, VIM, VKORC1, VLDLR, VMA22, VOPP1, VPS18, VPS26C, VPS29, VPS35, VPS4A, VPS53, VPS72, VTI1B, VWA1, WASF3, WBP2, WDFY1,
WDR1, WIPI1, WLS, WNT9A, WSB2, WSCD1, WTAP, WWC1, XPNPEP1, XRCC5, YBX1, YIF1B, YIPF1, YWHAB, YWHAE, YWHAZ, ZC3H13, ZCCHC14, ZDHHC11B, ZEB2, ZFP91, ZFY, ZFYVE1, ZFYVE16, ZMAT3,
ZNF107, ZNF134, ZNF266, ZNF302, ZNF320, ZNF331, ZNF426, ZNF440, ZNF503, ZNF516, ZNF518B, ZNF528, ZNF549, ZNF559, ZNF593, ZNF652, ZNF703, ZNF747, ZNF749, ZNF773, ZNF776, ZNF841, ZWINT

Gene list: GSE213588 8 V 13 TRAMETINIB HUMAN
Study: GSE213588
